# CRCGN014_HEPG2_24H:H21

Organism: Homo sapiens
Source: Harmonizome dataset Carcinogenome Chemical Perturbation Carcinogenicity Signatures
Set type: small molecule perturbation
Association: gene-small molecule perturbation associations by differential expression of gene following small molecule perturbation
Measurement: gene expression by L1000 assay

auramine-o 39.6 um perturbation at 24 h in HEPG2 (Carcinogenome)

Increased expression (208):
INPP1, CCDC92, SQOR, CNPY3, GFOD1, LRP10, TIMP2, ARHGEF2, DDIT4, IGFBP3, MICALL1, NPC1, STAP2, UBQLN2, STX1A, MTHFD2, ZFP36, SHB, ABHD4, C2CD2, CASC3, PPARG, LOXL1, CCL2, PHKA1,
PRAF2, PMAIP1, DYRK3, CSNK1E, DNAJB2, DCUN1D4, NR3C1, RFNG, GPC1, GFPT1, FOSL1, LCN2, KLHL21, H2BC21, CLIP3, SARS1, ZBTB35, ALAS1, NVL, LYN, TGFB1I1, ST18, CSRNP2, MTERF3, VAT1,
TRIM13, PLA2G4A, YIPF3, NANOS3, GADD45A, IER3, STN1, FUT1, TRAPPC6A, TSC22D3, GSTZ1, IPO13, CLOCK, TNIP1, SAYSD1, PYGB, NOTCH1, GARS1, DDB2, AARS1, BAMBI, TESK1, GTPBP2, TERF2IP, PPIE,
NUP58, ANKRD10, MYLK, IFNAR1, TOMM34, CYCS, PDLIM1, MLLT11, IGF2BP2, PTPN12, GRB10, SRC, DYNLT3, PLEKHO1, MVP, B3GNT3, CAMTA2, LARP6, PRKCD, RUSC2, TENT4A, H2BC12, CLCA4, PADI2, VPS37B,
STBD1, RRAGC, TES, PTK2, SH3GLB1, EPS8, ASCC1, EIF3D, PTPN14, PLP2, CDK7, JOSD1, SLC1A4, SV2A, RAB33A, CCNB1IP1, MAP7D1, ZYX, HAPLN1, ADO, PAFAH2, MACO1, SMIM40, IQGAP1, IL1B,
CSGALNACT2, EIF3L, LMBRD1, RHOG, ATF4, SUN2, CMAS, CAMLG, THBD, GTF2E2, SDC4, MAFG, RGL2, MXI1, CHN1, LIN37, SNX13, EIF4EBP1, ADORA2B, MRC1, HMGCR, STX3, TBCC, MAPK7, PDGFA,
ADGRG1, ARAP2, EVI2A, CDKL3, CCNA1, PPARD, TXNRD1, FBXO28, CTSD, POLD4, UNC13D, HSPA1A, CDC42EP1, PTPRK, SH3BP5, PLA2G4C, INSM1, HOXD1, ITGA10, ATP6V1E1, BAX, DSG2, PIGV, H2AC6, MEA1,
RRAGA, CPSF4, IL37, IER5, BICRAL, PTGS2, STXBP1, CALHM2, TTLL1, HPGDS, RXYLT1, MAFF, PORCN, NGRN, EDN1, ANKRD44, RPS6KA1, PTPN7, DHRS9, PIK3CA, EAPP, RGS10, ITGB3, BAG6, APOBR,
MS4A12, CDKN1B, SMNDC1, FABP2, AGPAT4, FICD, CDHR1, NT5E

Decreased expression (227):
LDHD, ST6GALNAC2, B4GAT1, PARP1, ISOC1, PCCB, NUP85, MYBL2, G3BP1, PLEKHJ1, ITGAE, POLE2, PKIG, POLR1A, BLCAP, TRIB3, BIRC5, CCNA2, ZNF586, MRPL12, PROS1, MRPS7, HMGA2, INTS3, SLC2A6,
CNDP2, CDK1, GLOD4, STMN1, PGAM4, SKIC8, AKAP8, CEBPA, STUB1, ALDH1A1, RUVBL1, PSRC1, NT5DC2, HAT1, MYCBP, FIS1, IDH1, EPB41L2, CD320, RSU1, HMOX1, ITGB1BP1, SUV39H1, BNIP3, MCM10,
PDGFRL, TFDP1, PGRMC1, AMDHD2, CHMP6, TMED10, PRCP, NUCB2, SLC37A4, MRPL58, CDC6, PIK3R4, HACD3, POP5, TOP2A, SELENOT, RAB8A, PDIA6, GTF2A2, POLR3K, AKR7A2, SLC25A10, ERBB2, PGM1, XPO1,
WASHC4, ARFIP2, TUBB6, AURKB, ASF1B, HYOU1, DECR1, BMP4, MELK, ABCB6, TK1, PEG10, KHK, ARF5, LBR, SFXN1, ATP5MF, TRIP13, CHMP4B, NUP107, MAP3K4, KIF11, LRIG1, LYRM1, NDUFS6,
SORD, ACAA1, OIP5, BLMH, RNASE7, GINS2, PBK, CHEK2, NLRP2B, THAP11, DFFB, PSMD10, GLRX5, PLK1, LSM6, GCSH, DLGAP5, SRSF3, ANKFY1, ELAVL1, UBE2M, ARPC1A, NENF, SHCBP1, NEK4,
FBLN5, NNT, VPS28, UBL5, NDUFA1, CDC20, POLA1, ATP7B, RPA3, CDK4, PCBD1, PSMG1, ATP5PD, DHX29, C2CD5, KDELR2, HEATR1, CDK6, PKIA, ERH, TSEN2, PHB1, SPPL2A, KIF4A, FANCI,
VRK1, FAM111A, BAHCC1, CEP43, TAF15, MRPL19, SRSF2, CRTAP, DERA, TATDN2, PDIA5, PRPF4, PDF, TTC27, SLIRP, SCARB1, DAG1, ABHD3, COL5A1, MAT2A, POLR2L, LLGL2, TMEM14A, ISOC2, CDK2,
FIG4, ALAD, NSMCE4A, ATP5MC1, TOP2B, PAFAH1B3, TMEM109, SACM1L, ADI1, PEPD, REV3L, FUS, LAGE3, SUMO4, MTCH2, COG4, TMPO, ALG6, UBE2C, ORC6, PRUNE1, POLR2I, MSH2, SYNE2, PRMT1,
ACYP1, STAT1, SHMT1, ECT2, PCMTD2, SIVA1, ERCC6L, PAXIP1, IFT81, KIF15, HERPUD1, ZNF107, HTD2, POLR2J3, NDUFB3, HADH, ICAM3, MLEC, NFIL3, FKBP3, LSM4, BANF1, PRR7, CCN2, UBE2N,
POP7, MRPL42
